Bephenium
Homo sapiens, Enrichr library LINCS L1000 Chem Pert Consensus Sigs

Set type: genes differentially expressed after treatment with a drug or compound
Resource: https://maayanlab.cloud/sigcom-lincs/#/Download

Up-regulated or higher (248):
A2M, ACKR3, ADIRF, AHCYL2, AKAP7, AKIRIN1, AKR1C1, AKR1C2, ALDH8A1, ALG8, ALPL, ANOS1, ANXA5, AOC1, AOC3, AQP3, AREG, ARHGAP44, ASAP2, ASCL1, ATP6AP1, BANP, BCL6, BFAR, BLNK,
BSCL2, BTG2, C9, CA12, CA2, CANT1, CCDC88A, CD81, CD9, CDH1, CDK2AP1, CHRDL1, CLEC3B, CLIC3, CLU, CNIH3, CNOT4, COBL, COL3A1, CPM, CRELD2, CRHBP, CRK, CRYBG1, CSPG5,
CSRP2, CST3, CXADR, CXCL14, CXCL9, CYB561, CYP4B1, DCLK1, DHRS11, DRAM1, DTX4, EBNA1BP2, EDNRB, EED, EIF1AY, EIF2AK3, ELF5, EPB41L1, ERBB2, ERG, ERLIN1, ESR1, ETNK1, ETV1, F8,
FABP1, FABP7, FBXO21, FIS1, FKBP10, FKBP1B, FLRT3, FOLR1, FOXC1, FRY, GAB2, GALNT2, GAREM1, GGCT, GLDC, GNAS, GPX3, GRB14, GRIA2, GSTA1, GUCY1A1, HAMP, HMG20B, HOPX, HOXC10,
HPGD, HTATIP2, IGSF3, IL1RN, INPP5F, IRF8, IRX5, ISOC1, ITIH5, KANK1, KCNJ16, KCNN2, KCNQ1, KDM5D, KIAA0040, KLF5, KRT14, KRT16, KRT20, KRT6B, KYNU, LAMP3, LAPTM4B, LGALS3, LMO4,
LUM, MAGED1, MATN2, MCAM, MFSD12, MGP, MLEC, MREG, MRPS16, MSLN, MSN, MT1F, MT1G, MT1H, MT1HL1, MT1X, NDRG2, NEFH, NETO2, NFKBIB, NOLC1, NOTCH1, NPY1R, NR2F1, NSDHL,
NTS, OAS1, OPN3, OSBPL1A, PAK1, PALLD, PAM, PBX1, PCNA, PDGFC, PDZK1, PERP, PFKP, PFN2, PGAM1, PHACTR2, PHLDA1, PLEKHA5, PLK1, PMP2, PNMA1, POP5, POSTN, PPME1, PPP2R2B,
PPP2R5A, PRKCZ, PRNP, PROCR, PRR7, PSMC4, PTEN, RAB38, RAPGEF2, RASSF4, RBKS, RBM34, RBM47, RGS5, RND3, RNF128, RNF167, RPS4Y1, SAC3D1, SALL1, SCD, SCGB2A2, SCNN1A, SCPEP1, SEL1L3,
SELENOP, SERPINI1, SETBP1, SFTPA2, SFTPB, SFTPD, SGCB, SIDT2, SLC15A2, SLC3A1, SLCO4C1, SLPI, SORBS1, SORBS2, SOWAHC, SPINK1, SPINT2, SPOCK2, SPRED2, SQLE, SYNGR3, TAC1, TACSTD2, TANK, TENT5A,
TES, TIMP3, TIMP4, TJP2, TM4SF1, TMEM100, TMEM131, TMT1A, TNS3, TOX3, TRIM22, TRIM9, TSPAN12, TSPAN7, TXNDC9, UBQLN2, VDR, VPS51, WDTC1, XYLT1, ZBED2, ZMAT3, ZSCAN18

Down-regulated or lower (245):
ABHD6, ACADM, ACTB, ACTG2, ACTN2, ADAM10, AGR2, ALDH1A1, ALDH1A2, ALDH1A3, ANXA1, APOC1, ASNS, BICC1, BNC2, C3, C5AR1, CAPZA1, CARHSP1, CASP10, CASP4, CASP8, CAV1, CCNB1, CCNB1IP1,
CCNG1, CD40, CD48, CD99, CDC25B, CDC42, CDH11, CDKN1C, CDKN2C, CEMIP, CEP57, CFB, CHAC1, CHN1, CHRNA3, CIB1, CKM, CLDN4, CLDND1, CLEC2B, CLEC5A, CLGN, CNN3, CNP, CNTN1,
COG5, COL15A1, COL1A2, COL4A5, CORO1A, CPD, CRISP3, CSGALNACT1, CSTA, CSTB, CTSZ, CXCL12, CXCL8, DCT, DDR2, DGKD, DHRS2, DHRS3, DKK1, DLD, DLK1, DMXL2, DOCK4, DUSP1, EFNA5,
EFNB2, EMX2, ENC1, EPHA4, EPHB2, ERAP1, ERBIN, F3, FABP4, FADS3, FCGBP, FCN1, FEZ1, FHOD3, FST, FUT8, FXYD5, FYB1, FZD6, GABRE, GALNT10, GALNT6, GCA, GLUL, GNG11,
GPR37, GPR88, GREM1, GSTM3, GYPC, HBB, HDAC1, HLA-DPA1, HLA-DQA1, HLA-DQB1, HLA-DRB1, HMGCS1, HS3ST1, HSPA2, HSPB7, HTR3A, ICAM2, IDH2, IFITM1, IFITM2, IFITM3, IFNAR1, IFRD1, IL11RA, IL32,
IRS2, ITK, JAK1, JCHAIN, JUNB, KDM3B, KIAA0753, KRT19, LARP6, LCN2, LCP1, LEPR, LGALS1, LTB, LTF, LYZ, MARCKSL1, MB, MDK, MICAL2, MLPH, MOXD1, MPO, MUC16, MUC4,
MYBPC1, MYBPC2, MYH2, MYL1, MYL2, MYOT, MYRF, NAMPT, NAV3, NDUFS4, NFE2L3, NFKB2, NLRP2, NMI, NPIPB3, NRP1, NUAK1, OAT, PAEP, PDE4B, PDE8A, PDHA1, PDZK1IP1, PGGHG, PIP4K2A,
PKP4, PLAAT4, PLAU, PLAUR, PLP2, POLR2I, POU4F1, PPFIBP1, PRKCA, PSMB9, PUS7, RAB27A, RAB8A, RCBTB2, RELN, RESF1, REXO2, RGS4, RHOB, RHOBTB3, RNF144A, RPL10, RTN1, S100A12, S100A9,
S100P, SAT1, SERBP1, SERHL2, SERPINB2, SERPINE2, SH3GL3, SHB, SHC1, SIM2, SIRT3, SKP1, SKP2, SLC12A2, SLN, SNCAIP, SOD2, SOX9, SRGN, SSX1, STAR, STC1, STEAP1, SULF1, TCL1B,
TF, TFAP2C, TGFBI, THBS1, TIPARP, TMC5, TNFRSF25, TNNC2, TRA2A, TRH, TSPAN15, TTC3, TUBB4A, TWIST1, VLDLR, VTCN1, WIPF1, WNT5A, ZDHHC6, ZFPM2
